Gene set: SALL1
Species: Homo sapiens
Database: Enrichr library LINCS L1000 CRISPR KO Consensus Sigs
Set type: genes differentially expressed after knockdown, knockout, mutation or overexpression of the named gene
Resource: https://maayanlab.cloud/sigcom-lincs/#/Download

Up-regulated or higher (246):
UQCRH, PLXNC1, TES, MAP1LC3B, HERC6, SLC26A2, CXCL13, PRG2, ERBIN, TNFRSF9, HNMT, CAV2, KRT7, CA2, KLF5, PRAME, ADH1C, IKZF1, ISG15, TOX3, EPHB2, CHL1, ETNK1, MAF, GPM6B,
CCL20, CST7, IL1R1, TAP1, ZBTB10, CYBRD1, AKR1C2, CD200, ARG1, LGALS4, RTN2, STAP1, LGALS3, MICAL2, FCGBP, BIK, CD40, RTP4, TMPRSS4, ZNF281, IFI44L, MMP12, FEZ1, CXCL10, C1S,
DEFA5, LIMK2, JUNB, JAG1, MMP9, CHPT1, CPA3, WBP1L, VDR, CLDN8, KLRB1, DNAJA3, SRPX, KRT81, COL5A2, TPD52, NMI, GNAS, BTG3, DEFA4, IFI6, YAP1, GCLC, CPD, IFI27,
ADAM19, IRS1, FABP1, PAK1, GPX2, JMJD6, CD163, CXCL8, NGRN, MAGEA3, PSEN1, GGH, GPRC5B, EGR2, TYRP1, TSPAN31, COX7B, GASK1B, LTF, AREG, TSC22D1, CASP1, KCNJ2, STK38L, EREG,
IER5, PEA15, SPOCK1, TNS3, JCHAIN, ACKR1, CLC, SNAI2, IRF9, SLC12A2, TM9SF3, IRS2, CPQ, ENTPD1, OLFM4, LCK, ARNT2, CCL19, LAP3, CDH17, PADI2, F3, MARCKS, AKT3, GLOD4,
RELB, RGCC, NUAK1, SCARB2, THAP12, SLC2A10, IL7R, LAMB3, INHBB, CLCA1, FTH1, CXCL11, CHN2, PCP4, SLC26A3, APOD, A2M, FOXO1, AMIGO2, PSMB9, MAGEA6, SRD5A1, LGALS3BP, AZGP1, TNFAIP3,
ZBTB38, CYP4B1, GREM1, PUF60, HEY1, CSF2RB, STAT1, GALNT7, SLBP, ALOX5, SOCS2, CNIH1, MRPS28, GPR137B, PLEK2, C1QB, PRSS23, ADH1B, CXCL9, CKAP4, C1QA, MXRA5, CD38, ADAMDEC1, FXYD3,
SORL1, CARMIL1, STAB1, AADAC, EIF5A, SGCE, IFIT1, KYNU, BLNK, GATA6, MINPP1, SEMA3C, DEFA6, PPM1H, CREB3L1, POU2AF1, S100P, SPINK1, ARHGEF12, MCTP1, CLIC5, TFF3, ETS2, POPDC3, PID1,
SMAD1, AKR1B10, RUBCNL, SPON1, KRT23, NAB1, PTPRN2, CFB, TGFBI, RAD23B, HIRA, AP2B1, WIPF1, IGFBP2, SPARCL1, SELENOP, GAPDH, ITGAV, OAS2, LEF1, CCL5, IRF1, ALDH1A3, PDGFC, COX5B,
CXCL3, CLEC5A, FOXA1, TENT4A, UBL3, USP7, MOB4, HSD17B2, MX1, RGS1, UBE2L6, ALOX5AP, MBOAT2, PSAP, GBP1, MANSC1, ROBO1, HMGCS2, DCN, CIAO3, IKBKE

Down-regulated or lower (245):
MCOLN1, PNMA2, RET, SPP1, PTK2, RNASET2, AMD1, RGS5, NSMF, CIT, NAE1, TTC39A, FXYD2, OXA1L, SALL2, GLYAT, RPRD2, LIMCH1, CTSZ, MBOAT7, LIG1, KATNB1, AKR7A2, SPAG5, HAUS7,
CARHSP1, MATK, POU5F1B, DAPK1, PGAM1, DNA2, NRGN, FHOD1, SLC3A1, RAB3B, TBL1XR1, BAG1, IFRD2, RBPMS, PCM1, PDZK1, SLC17A3, NEFM, HOXC10, PCSK1N, S100A7, PSAT1, TSPAN1, HS3ST2, CALML3,
PLAAT3, LGALS1, CRIP1, LIMD2, TDP1, ECM1, RHCG, SPRR3, ZNF106, ZSCAN18, JPT1, LAMP5, SCD, ZDHHC11, DHCR24, RHOB, LSM4, SLC6A8, DIAPH1, MYBL1, TUBB2B, SPINK5, P4HB, HIP1, LRP2,
EEF1A2, ZNF185, NINJ2, TNFSF13, MSN, BBOX1, CDK9, ABCA3, UCHL1, HSPB8, CITED2, TMEM47, AQP3, RBM34, LSM2, FLNA, GOLGA8H, CRIP2, RGS4, FBP1, PPP1R1A, ANGPT1, FASN, CENPE, LACTB2,
PLEKHA1, MPHOSPH9, HOXC6, BEX1, SRM, SMAGP, GALNT6, MYCN, GAL, RPS6KA2, IL17RB, SALL1, DNMT3A, FADS1, GALNT11, SLCO4C1, XPO7, PROM1, ACADM, SERPINB2, KHK, CGA, RBP1, TRIP6, CBX5,
FADS2, DPP4, RPS4Y1, CRYAB, RUVBL1, MMP1, HAUS6, AKR7A3, LDOC1, AFF1, ENO1, MAOB, ARHGEF10, ANP32E, AKR1A1, PEX11A, TFPI, ASRGL1, TOR4A, BAG3, SLC47A1, CRCT1, KRT16, FLRT3, MAST4,
CDT1, BHMT2, ARHGAP29, GSTM3, ZBTB20, KCNK5, CASP10, S100A10, NQO2, GBA3, ACAT2, ACAA2, BIN1, PRUNE2, CYBA, TEX30, CEBPA, ETNPPL, SLC1A1, PGGHG, CRY1, NT5DC2, PA2G4, PLK1, PKM,
RETREG1, SHMT1, POLG2, NPY1R, SPRR2B, PDZK1IP1, MAPT, LPCAT1, TNFRSF11B, MAP7, CDKN1C, CST6, ADAMTS1, HMGB3, NPR3, TM4SF1, TMSB15A, KCNJ16, PPP1R3C, TSPAN12, CLDN10, VPS13A, PRPF4, DOK4, COXFA4L2,
PABPC4, SERPINB6, LIN28A, IMPA2, TMPRSS11E, PTPN13, GNAQ, PAM, SEMA4D, GPX3, SH3BGRL3, NELL2, FARP1, CA9, ABCA7, PLIN2, AMDHD2, CRLF1, SLC4A4, SPRR1B, MTA1, RBP4, P3H2, HOPX, CXCL14,
HMG20B, GLDC, SLC17A1, LYN, CALR, NFATC3, SACS, LY6D, FRMD4B, SPRR1A, MALL, ADGRG6, ARMCX1, LTA4H, ADK, FST, RNF128, LY6E, NHERF1, EPHX3
